HSF1 KD HUMAN GSE3697 CREEDSID GENE 778 DOWN
Homo sapiens, ChEA3 benchmark signatures

Content: genes that go down after a single transcription factor is knocked out, knocked down or overexpressed (GEO study)

Genes (259):
ABCC3, ABHD14A, ACADVL, AHNAK2, ALDH3A1, ALDH3B1, ALDH9A1, ANOS1, APEH, ARHGAP17, ARHGEF40, ASL, B4GALNT1, B4GALT1, BACE1, BBS1, BLOC1S5, BLVRB, BNIP3, BST2, BTBD2, C1S, CA12, CAB39, CALU,
CCDC92, CCL2, CCND3, CD151, CD46, CDA, CDK18, CHPF2, CIB1, CLIC3, CNTNAP1, COASY, COL15A1, COL4A4, COQ4, COTL1, COX17, CPA4, CPNE1, CRAT, CREB3L2, CRELD1, CRELD2, CRIP1, CRIP2,
CRK, CRLF1, CRYAB, CSGALNACT1, CST3, CTSD, CYB5R1, DAAM1, DDA1, DDB2, DDIT4, DFFA, DGKA, DNAJB1, DNAJB6, DNASE1L1, DRG2, ECE1, EDEM3, EHBP1L1, EIF2B2, EMC9, ENG, ERGIC2, ERLIN1,
FAM114A1, FAM20B, FASTK, FBXL12, FBXO17, FDXR, FLOT2, FNDC3B, FSTL1, GALNT10, GALNT2, GALT, GFUS, GINS4, GLP2R, GMPR2, GNAI2, GNAZ, GNPDA1, GPC1, GPI, GPN1, GSN, H2BC21, H4C3,
HACD1, HADHA, HCFC1R1, HDAC4, HEG1, HGSNAT, HMOX1, HPCAL1, HSF1, HSPG2, HTRA1, ID1, IGF2R, IGFBP4, IGFBP6, IL10RB, IL13RA1, IL6, IL6ST, ILK, ITGA3, ITGA5, IVNS1ABP, KCNAB2, KIF3B,
KLF6, KRCC1, L1CAM, LAMB2, LAMB3, LINC00963, LOXL1, LPP, MACROD1, MAFG, MALL, MAN2A1, MCFD2, MEOX1, MGLL, MICALL2, MLLT11, MPV17, MPZL1, MRPL34, MSLN, MSX1, MT2A, MTCH1, MTMR9,
MTRR, NBL1, NEAT1, NECAB3, NELFB, NETO2, NFIC, NINJ2, NT5C, NT5E, NUP210, OLFML2A, OSMR, P3H4, P4HA2, P4HTM, PABPN1, PAFAH2, PALM, PAPPA, PC, PCDHA1, PEX6, PGLS, PHACTR4,
PIEZO2, PKIA, PLEC, PLGRKT, PLOD1, PLOD3, PLSCR4, PMM1, POLD4, PPP1CC, PRKAR1A, PXDN, PXMP2, QSOX1, RAB11FIP2, RABAC1, RAD23A, RHBDF2, RHOC, RHOD, RNF24, SELENBP1, SEMA3F, SERPINE1, SERPINH1,
SH3BGRL3, SKAP2, SLC16A7, SLC2A6, SLC35E2B, SLC35G2, SLC38A10, SLC41A3, SLC67A1, SLCO4A1, SLX1A, SMARCD3, SMPDL3A, SNRNP27, SPATA20, ST3GAL1, STX4, STXBP1, SULT1A1, SUMO1, SYNPO, SZRD1, TBL1X, TCEA2, TCIRG1,
TCTA, TGFBR3, THY1, TIMM50, TIMP4, TLCD3A, TM9SF3, TMBIM6, TMEM11, TMEM214, TMEM230, TMEM259, TMEM45A, TNS2, TPP1, TPRA1, TRABD, TREX1, TRIOBP, TRPC4AP, TSPAN4, TST, TUBG2, ULBP2, URM1,
USE1, VPS28, VPS9D1, WWC3, YIPF5, ZCCHC24, ZFHX3, ZMAT3, ZNF281
